spiramycin-3762
Homo sapiens, Harmonizome dataset CMAP Signatures of Differentially Expressed Genes for Small Molecules

Set type: small molecule perturbation
Association: gene-small molecule associations by differential expression of gene following small molecule perturbation
Measurement: gene expression by microarray

Increased expression (98):
ACAP1, ACSBG1, ADAMTS7, ADRA2C, ALOX12P2, ANGPTL2, ANKRD55, APBA1, APOL3, ATP10A, ATP6V0A2, BAIAP2, BBC3, BTNL3, CACNA1D, CARTPT, CASP10, CCL27, CELSR1, CEMIP, CEP41, CERS4, CHRNA10, CHRNA2, CHRNA9,
COL4A3, CYP24A1, CYP2A7, CYRIB, DBP, DLG4, ELN, ELOVL5, ESR1, F13A1, FLRT2, FNDC4, FOSB, FRMD4B, FYB1, GADD45GIP1, GPR135, H2AX, HFE, HRG, IFNA16, INSL4, KIF1C, KLK10, KLK2,
KLK7, KRT2, KSR1, LILRA5, LOXL2, MAGEA5P, MAPRE2, MC2R, MIER2, MMP11, MRNIP, MUC3B, MYO7A, NECTIN1, NKAIN1, NPR1, NR4A1, OLAH, PCDH7, PF4, PLAAT2, PLCB1, PON1, POU3F4, PROC,
PTGDS, RAB5C, RARRES2, RNF208, SCN1B, SFTPB, SLC14A2, SLC16A5, SOS2, STUM, SULT1A2, TAGLN3, TAT, TBCD, TESPA1, TLX2, UTP14A, VAMP1, VAMP5, ZC3H13, ZNF362, ZNF506, ZNF821

Decreased expression (95):
ACSS3, AKAP5, AMDHD2, ANXA10, APBB1, APOL6, APOLD1, ARC, ARMC6, ASPSCR1, B3GALT4, BAHD1, BMP4, CCDC106, CCDC85C, CIAO3, CINP, CLN6, COL9A2, CWF19L1, CXCL3, CYP7B1, DENND2B, DRC4, EFNA3,
EGLN3, ERN2, EXD3, FAAP24, FAM204A, GLS2, GMPR, GSDMD, H3C3, H3C8, HIVEP3, HOXA7, HOXB2, HOXC11, HROB, IFIT3, INO80D, IPO8, IPPK, IRF2BP1, KCNMB4, KDM8, LINC00472, LINS1, LNPEP,
LOC100127972, LRP3, LRRK1, MMP3, NACA2, NECAP2, OGDHL, OR2F1, OSGIN1, OSMR, P2RX5, P3H2, PARP3, PCOTH, PHF14, PIGL, PLCB3, PLCG2, PLEKHB1, PMCH, PTGES2, QPCTL, R3HCC1L, RPL10L, SAYSD1,
SCEL, SCG2, SCIN, SH3TC1, SNHG20, SNORA21, STRN, TEDC2, TIGD6, TMC5, TRPV6, TSPAN2, UNC119, URB2, WFDC2, ZNF37BP, ZNF415, ZNF675, ZNF76, ZNF862
